Organism: Homo sapiens
Source: Harmonizome dataset LINCS L1000 CMAP Chemical Perturbation Consensus Signatures
Set type: small molecule perturbation
Association: gene-small molecule associations by differential expression of gene following small molecule perturbation
Measurement: gene expression by L1000 assay

Increased expression (177):
BLCAP, NARF, BSCL2, NOSIP, FOXO4, CCNA1, ACOT7, RAB3A, FAM53C, OAZ2, SCPEP1, GALNS, WRAP73, TOR1B, APLP1, LIN37, KPNA2, ASIC3, ATP6V1A, VAMP3, DPYSL4, HDAC1, SLC25A28, DDX25, TNNI3,
SCAMP2, SLC6A16, GCC1, ATP5F1B, CHCHD7, CDK12, PEBP1, TRIM36, CAND2, FKBPL, EIF4A3, RBMXL2, MKRN1, HECTD3, OSBP, PPFIA3, ATP6AP1, TUBB4A, CYTH1, PCYOX1L, PRSS50, EIF4EBP2, ZNF394, ATP6V0D1, PPIP5K1,
PLA2G15, GLE1, SSBP3, TMEM255A, PAQR5, RPS6KA2, SMPD1, SLC46A3, SARAF, FASTKD5, APMAP, PTOV1, POU3F1, NAGA, CDK11A, FZR1, ARHGAP33, PPP1CC, CD81, PCSK1N, HACD2, IDH1, SMPDL3B, SPINK4, SUGP1,
IL10RA, SLC6A8, CREG1, SLC1A1, AAMDC, TRAFD1, EEF2, SAE1, GNG3, L1CAM, GH2, RIMS3, AKR1A1, DCXR, HAGH, LMBR1L, CCNT1, VAMP1, NAPA, ELAVL4, PRKACA, DIRAS3, MGST3, WIPI2, ATP6AP2,
ATOH1, NRDC, TM7SF2, PSMD3, RAD9A, NRDE2, SNPH, PGK2, RAP1GAP, ATP5IF1, GPM6A, SUMO1, SYP, LIMS2, CDK5, COX8A, CDKN2D, KCTD2, TECR, ARL6IP1, GSDMB, C2CD2L, PWWP3A, MED9, NEUROG3,
OLFM1, ESYT1, NSF, ZDHHC3, DCTN2, IK, AP2S1, CRKL, ZNF528, ACO2, SIRT2, RADX, CDC34, CTSA, SDF2, DDX24, CALCOCO2, TRPM4, MAX, GNAI2, CTSW, PNPLA2, DPF1, AK1, THRA,
TERF2IP, WDR47, SYK, GABARAPL1, ERP29, ARHGAP44, COX4I1, GRN, MROH7, TST, ULK1, CEBPA, PPP2R5A, TBPL1, ATP6V0C, RPS6KA1, CRYGA, BRAP, SLC31A1, GRAMD1C, NXF1, PPP1R14D, CTH, SDHAP1, ASS1,
CITED2, ZNF473

Decreased expression (192):
FHL2, MYC, SFN, SMAD3, DKK1, FOSL1, ELK3, WDR43, FOXN3-AS2, IGF1R, ZNHIT6, GCFC2, WDR12, NOC3L, TMEM185B, CCN2, EPHA2, IER3, TSKU, JADE2, TSR1, NEDD4, ATIC, CYREN, SNAPC5,
DARS1, FEZ2, PHLDA1, S100A2, SNUPN, NOP14, PUS1, ALDH1A3, PUM3, MGAT2, ZNF33B, SNRPE, PTPN12, SPATS2L, PNO1, ATF1, GSTO1, PLAU, BHLHE40, B4GALT6, TM4SF1, IL5RA, REXO2, CST1, SPRY2,
PUS7, SMYD2, WIPF1, DIMT1, REV1, PLIN2, TGFB1I1, MRTO4, SINHCAF, TRAF3, BICC1, STAMBP, DUSP5, TIMM9, ABCE1, DAB1, FAM86B1, TLCD3A, AXL, BAG2, PFAS, EXOSC2, LAMB3, RRS1, PTPN3,
RIPOR1, PMS1, PALB2, BYSL, GTF3C2, TRIM29, MLH3, SMAGP, POLI, NEMF, RBFA, PPRC1, TRAF1, BATF, VRK2, SLC41A3, SEH1L, IRAK1, NSMAF, WEE1, TTC27, MRPS30, UBL4A, SNRPD1, DCHS2,
ARAP3, POLE2, SYDE1, EEF1E1, IL27RA, SYNJ2, UTP25, ALDH3A1, PRMT3, WSCD2, WDR3, KHNYN, GSDME, GPRC5A, UPK1B, PKP1, ARF6, RAD50, GPN1, DGUOK, CASP8, INPP1, GPR20, DDX47, MRE11,
LIF, LAIR2, ZNF239, SPRY1, ANAPC13, COA4, NOL6, PTGIS, SRBD1, URB1, DUSP6, TLK1, STRA6, RDX, SLC20A1, NOP16, ALG5, ASXL2, TSEN2, PHC2, VANGL1, TRIOBP, FAM216A, PTPN9, TGIF1,
NAT10, GJB3, ADORA2B, FGFBP1, NLE1, THG1L, PDLIM4, SLC35F2, TAF9, SLC14A2, ETV4, CST4, ABCC9, AIMP2, MTPAP, DYNLL1, EEF2KMT, BCAR3, IL13, CTBP1, ZNF512B, GPR87, DNAAF2, SMAD7, BRIX1,
NFKB1, JRKL, TRIO, INTS14, GNL3, GPX2, HES1, PDE4C, STATH, TGFBRAP1, SRPX2, PPIF, LSM6, KRT37, TRPM2, DPH2, RRP7A

Gene set: BRD-K43543979
